# BRD-K67409155

Organism: Homo sapiens
Source: Harmonizome dataset LINCS L1000 CMAP Chemical Perturbation Consensus Signatures
Set type: small molecule perturbation
Association: gene-small molecule associations by differential expression of gene following small molecule perturbation
Measurement: gene expression by L1000 assay

Increased expression (207):
ZNF426, RNF138, SREK1IP1, VBP1, SCAF11, CAMK1D, ZC3H14, IKBKG, ATXN3, CLCC1, MOB1A, ADIRF, ETAA1, MYLK3, MARK3, DBF4B, GAA, HSD11B1, PLAGL1, HMGCS2, SLC25A32, ZSCAN2, RPS26, VPS54, DKK2,
MTNAP1, ID2, ANKRD49, CDCA4, TBCC, HAUS7, PDCD1LG2, NAA10, RPP14, DCLRE1C, TXNL4A, HPS5, ZNF44, DDX52, CA3, SIVA1, RNF170, CEP152, TUBGCP5, F11, CCDC181, ANKLE2, CHRNA5, LANCL2, INSL5,
BBS10, NRAS, LARP7, INSM1, TIA1, FAAP24, ZNF136, IL12A, EMC7, RNASEH1, IER3IP1, NPR3, IL10RB, SLC10A3, THUMPD2, VDAC2, ZFYVE21, SHOC2, ZNF14, RANBP9, SLC6A2, DMC1, CCL24, RMDN1, TASOR2,
TP53I3, SERPINA6, MYH13, FRYL, AP1S1, EDC3, MRPL39, NEK7, HUS1, SNAPC3, MYH7, THBS1, HCCS, BPNT1, BICD1, ZNF271P, STAG1, CEP295, CEP170, POLH, FKBP14, ELP6, MGAT1, HPS6, ALPP,
PHACTR4, HESX1, DCUN1D2, ZNF362, ATF5, ABCA6, GCGR, NUP160, CEP192, LRRC37A3, POLR3F, DENND2D, OR3A2, NSUN6, PLIN1, COL8A1, CYP3A5, UBE2D4, VPS4B, ATP5PB, VAV2, TDP1, STON1, TMBIM4, CARHSP1,
COIL, TBCCD1, CINP, CTTN, AGGF1, RFXAP, ZNF430, KLHL27, CCNJ, CLASRP, SDC2, MARCHF5, TM2D3, MTDH, CSTF3, KLC1, MRPL19, CLSPN, ARHGAP11A, ZNF200, PPP1R3A, RFWD3, BMP8A, P2RX3, DYNLT1,
PHKG2, MEF2A, GINS4, VCPKMT, DEPDC1B, PCYOX1, TMEM70, DMAC2L, VAPB, ANAPC10, WDR41, DHX34, POGLUT2, MBD2, CRYZL1, ANTXR1, PGAP1, CCT8L2, RAB1A, MBTD1, DONSON, PKN2, IL1R2, TMEM168, TWSG1,
ABT1, GATA4, NHLRC2, TDG, OLR1, PAX3, SCMH1, PTGIR, PDE6H, RDH14, NFU1, SNX29P2, DPY19L4, SH3PXD2A, MTCH2, BATF3, VAMP7, RANBP6, CAND1, SLC25A28, PSMD10, L2HGDH, ZNF587, TTPAL, SS18,
CNIH4, HCG9, ASTE1, GRB14, DAB2, GTF2E1, KLHDC8A

Decreased expression (199):
SLC11A2, PRSS23, PBXIP1, PDZK1IP1, ZC3H12A, DCLK1, SPEN, HSPA1A, ZNF384, PAX8, SLC1A6, APBA2, CXCL1, ASMTL, LDOC1, CORO1A, GRAMD4, JCHAIN, SAP18, MLPH, KDM5A, LINC01278, DLGAP5, ITGAM, B3GAT3,
ARHGAP26, RELB, CD207, HCLS1, ITM2B, KDM4C, IL2RG, WBP2, NFKB2, FAM117A, KLRB1, SNU13, SELPLG, NRSN2, OLFML2A, EML3, GPSM3, DGKD, KDM6B, WIPF2, PHYHIP, CD74, TPCN1, GABRB2, PLIN2,
HLA-DQB2, PKP4, LGALS8, UBE2L6, MAP3K8, TRAPPC6A, TNF, FOSL2, TFE3, OARD1, CD3E, PLAAT4, SIPA1, FBRS, FBXL14, ATF7IP, LDAF1, MYO1F, CD37, CASP9, ATXN10, PGAP3, PRUNE1, CSNK2A2, PFKM,
CCL20, LTB, MYOG, PIGQ, NIPSNAP1, VWA5A, TNFSF12, SELENBP1, ZNF467, RPRM, ATG2A, PTPRT, PEX5, FYB1, RPH3AL, FCGBP, GPD1L, BIN2, IL4R, HOXA5, GALNT14, PBX1, CALCOCO1, CYLD, PLAUR,
NRCAM, BBLN, LCN2, TNFAIP3, COCH, STXBP1, TSPOAP1, RAP1GAP, PIK3IP1, TXN2, PARD3, POU2AF1, PRODH, CSF1, PTPN4, LCK, RNPEPL1, SV2A, ZAP70, GEM, ANP32E, ADGRF5, NCR3, TNK1, SEMA5A,
MICU1, LCP2, ITGA3, SSBP2, IL2RB, ALDH2, ZHX2, PIM2, SCRN1, OXSR1, TRAK2, GABBR1, GATA2, HDGF, DNAJC11, USB1, PTPRK, SIK3, ENO2, ARHGDIB, MYL4, CDH1, ADD2, SERPINB1, POFUT2,
ITK, MAP3K19, MLF2, UGGT1, ITGA8, CXCL2, BIRC3, ANXA1, XCL1, SLC4A1, ACO1, FXR2, GPR18, ITGB2, DENND1C, PIP4K2A, BRINP1, TAPBP, CTSG, CD3D, CCDC106, FANCG, CSF3R, NAMPT, PHACTR1,
ALOX5AP, CXCR1, PLEKHB2, TNC, RRP1B, CUTA, ALK, STC1, B4GALT3, PTPN22, CLTA, EPHA4, HEY1, PTTG3P, CSF2, HDC, GALC, C22orf46P, CD40LG, SERPINB9, SPOCK2, S100A11, FMO4, KEL
